# Regulators of Cyclin D1 in HCT 116

Organism: Homo sapiens
Source: BioGRID ORCS
Library: GECKO v2 (CRISPRn, knockout, Cas9)
Format: Pool, phenotype screen
Genes scored: 249
Analysis: MaGeCK
Study: Simoneschi D (2021), PMID 33854235

KO of hit genes results in high levels of Cyclin D1 as determined by FACs sorting  of a fluorescent reporter

Hits (249):
OCM2 CDKN2C 100302165 MIR4509-2 MIR8086 SLA SLC37A3 IGF2BP3 TEX13A SYCE1 ADRA1B XCR1 SLC9C2 CCDC148 CD6 JADE3 PCDHGB1 MUC12 CDHR3 GOLGA6L22 MIR1299 SLCO5A1 MIR3135B MIR6766 IL15RA
MDFIC CDH15 MIR484 MIR7851 MPDZ ZNF705D MIR1307 BEX3 ZNF641 ANTXR2 CCBE1 MAGEA6 SSX4 OR51A2 PHTF2 HMGXB3 AK5 MMP16 RMP64 NAA11 BAIAP2L2 BOK MIR4283-2 RRN3 RANBP1
RSPH14 UCP1 OR4C13 DNAAF8 CFAP91 ADAM32 COX6A1 ACP4 MIR4534 SIRT3 ZNF366 GNE TMEM183BP SLC25A42 TIGD7 UBXN1 CST9 ZNF596 ASB17 GPC1 IL12RB1 ACOT2 EXOSC3 PLEKHF2 PROSER2
ZNF862 PLIN3 ANKRD42 BBOX1 102465752 MIR8078 IQCF6 LRP1B GXYLT2 MMAB ASCC1 MIR558 ITPA SH3TC1 CD14 100500815 KLKB1 C11orf97 LRRC4B FRG2C PLA2G4A EMSY WASHC1 MIR4749 ATP11C
MANF CCNB3 CDC42EP2 CLTA NRIP2 NUBP1 AUP1 100422970 MAP4K1 PRKX TMEM170A CCK GRAMD1A CACNG4 SSC5D IKZF2 CFAP276 GALC LNPK LIMCH1 GRAMD1B IFIT1B MIR6068 PHF12 RPL32
TKFC ROM1 DAZL NAT8B GCNT7 MIR4682 REG1A USP19 APOBR MIR663B MIR9-1 HSF2BP QPCT SCFD2 APOB LMNTD1 ARHGAP26 DFFA PTPMT1 SLC25A40 TRPT1 ARID3A CACNA2D2 CLIP2 AMBRA1
HDIP1 PFKFB4 PRUNE2 BTNL3 MIR663A IL17RA MRPS7 SDC3 GSG1 CPN2 NCOA5 CAPN2 KPNA7 C16orf54 PLA2G2E DENND10 ADGRB2 NMRAL1 SH2D1B KRTAP6-3 LRRC49 RNF39 TIFA ZNF829 MIR575
POLR2D RNF11 UBR3 COA3 GCDH SYNGAP1 CDH19 CDH23 MCEE MYC NCDN SOX10 UBE2O OR2B11 RAB5C SEC31A BOC SLC39A5 ZFP82 CACNG3 CD164L2 MIR200B SH3GLB2 PCDHA6 ACCS
PITX1-AS1 SLC32A1 CCDC83 LRSAM1 PYGM BPIFB2 CASQ2 ORAI3 ZDHHC20 PRSS54 AAMDC PRRC2C SLC16A3 DBP TTLL2 CELSR1 TCF15 CHRNB3 MRPL52 UNC93B1 CCL13 CST4 PRXL2A LAMA5 ADCK2
PSMD10 UCP2 FIBP HACL1 EVA1B MIR3929 CFAP43 MIR4312 PNLIPRP3 GOLGA6L10 IFNA2 SAFB2 ACO1 ASGR1 LINC02870 FAM186B MIR3198-1 MIR4472-2 PHKB PITPNC1 PMEPA1 RPS15A SBNO2 SWSAP1

Cells: HCT 116 (Colorectal Cancer Cell Line)
Setup: Timecourse, 7 Days
Phenotype: protein/peptide accumulation
